# CRCGN017_MCF10A.WT.HP_24H:B13

Organism: Homo sapiens
Source: Harmonizome dataset Carcinogenome Chemical Perturbation Carcinogenicity Signatures
Set type: small molecule perturbation
Association: gene-small molecule perturbation associations by differential expression of gene following small molecule perturbation
Measurement: gene expression by L1000 assay

indole 100.0 um perturbation at 24 h in MCF10A.WT.HP (Carcinogenome)

Increased expression (15):
CXCL2 SPAG4 STAP2 CCP110 CCL2 WIF1 TBX2 ACAA1 TIMP2 PLEKHJ1 SLC25A32 CHAC1 OLFML2B FZD6 TFRC

Decreased expression (22):
- DHRS7 (dehydrogenase/reductase 7)
- PCCB (propionyl-CoA carboxylase subunit beta)
- AKR7A2 (aldo-keto reductase family 7 member A2)
- CCDC86 (coiled-coil domain containing 86)
- GDF15 (growth differentiation factor 15)
- NSDHL (NAD(P) dependent 3-beta-hydroxysteroid dehydrogenase NSDHL)
- CLPX (caseinolytic mitochondrial matrix peptidase chaperone subunit X)
- NT5DC2 (5'-nucleotidase domain containing 2)
- HEATR1 (HEAT repeat containing 1)
- HS2ST1 (heparan sulfate 2-O-sulfotransferase 1)
- CREB1 (cAMP responsive element binding protein 1)
- AKR7A3 (aldo-keto reductase family 7 member A3)
- RPS5 (ribosomal protein S5)
- AGO1 (argonaute RISC component 1)
- CETN2 (centrin 2)
- ITGAL (integrin subunit alpha L)
- TFF1 (trefoil factor 1)
- GNL1 (G protein nucleolar 1)
- TKFC (triokinase and FMN cyclase)
- GIT1 (GIT ArfGAP 1)
- DENND4C (DENN domain containing 4C)
- BCL6 (BCL6 transcription repressor)
